Organism: Homo sapiens
Source: Harmonizome dataset CMAP Signatures of Differentially Expressed Genes for Small Molecules
Set type: small molecule perturbation
Association: gene-small molecule associations by differential expression of gene following small molecule perturbation
Measurement: gene expression by microarray

Increased expression (99):
SLC44A1, SMIM7, CLIC2, RCE1, HOXD9, FCER1A, IGHMBP2, TM4SF1, APOLD1, EGR3, FAIM2, OR1D2, ECM2, MGAM, LIF, H6PD, VAMP2, CDC25A, EML2, RSL1D1, PTGDS, FXYD2, NIPAL3, ABCF2, FAM149A,
ACSBG2, COL6A1, EGR1, FBLN1, CAMK4, CCRL2, RPS4Y1, GMPR, TSSK2, SGCD, NHLH2, RUSF1, ARC, CXCR6, SRGAP3, IFNB1, G3BP1, LAT2, FZD10, CATSPERB, INHBC, FOSL1, VCAN, B3GAT1, SESN1,
LTC4S, CYP1A1, BMP1, CYP2W1, DLG5, EXOC7, OR10H3, GLS, FUT6, UCN, HP1BP3, VEGFD, MYLK, GLI2, RFPL1, SLC18A2, FGF6, SFTPD, TRBC1, TAF1, PRELP, KCTD13, PIGC, TESMIN, OSMR,
RRP12, CALB2, ZZEF1, GRK5, KCNK2, SC5D, CDKN1A, S100A8, NDUFA5, LOC157562, N4BP2L2, CUZD1, SLC4A7, NGDN, ACTA2, KRT75, STS, SNED1, PLK3, PVT1, FGF17, ACTN2, ZNF276, MST1

Decreased expression (98):
FAIM, IL4R, FAM169A, GTPBP8, NPFFR1, ID2, ADORA2B, AKAP12, OR7E47P, NAGK, EOGT, FA2H, DNAL4, PDZRN3, PLA2G15, PLEKHO1, SPHK1, EXOC2, CLDND1, SLC38A6, CYP26A1, KCNS3, SLC25A21, MTR, RINT1,
SH2D4A, STAG3L4, KIF20B, CLDN9, RIGI, PMP22, HSPA2, TRMT13, ATP8B2, ACSF2, ACTR6, SLC35H1, LY6G5C, CEP131, EAF2, SLC2A6, ZIC1, IFRD1, ARMCX5, BEX4, FERRY3, ARHGEF16, RNF170, TRMT61B, MRPL41,
PECR, RPGR, CEBPA, ASPSCR1, NDRG1, SOAT1, CLCN5, BRIP1, PAQR3, RBL1, ZNF573, ELOVL4, RGS2, LIN7B, KIF11, BAP1, OLFML2A, SGPP1, PPP4R3B, LZTFL1, HCFC2, ITGA3, ZNF586, DTWD1, P2RX4,
NFE2L3, CRBN, ZC2HC1A, PITX2, NUP155, STEEP1, LOC100287590, CCDC15, NCSTN, FIRRM, ZNF571, DNA2, SLC46A3, RPS6KA5, MEPCE, BIK, CCDC28A, TMC7, SPC25, MAD1L1, CAMTA1, PARP16, MSX1

Gene set: chrysin-6485
